# CPC015 NPC 24H-sulconazole nitrate-10.0

Organism: Homo sapiens
Source: Enrichr library LINCS L1000 Chem Pert
Set type: genes differentially expressed after treatment with a drug or compound
Resource: https://clue.io/

Up-regulated or higher (44):
- ABCD3 (ATP binding cassette subfamily D member 3)
- ADCYAP1 (adenylate cyclase activating polypeptide 1)
- ADH5 (alcohol dehydrogenase 5 (class III), chi polypeptide)
- AMZ2 (archaelysin family metallopeptidase 2)
- APMAP (adipocyte plasma membrane associated protein)
- ATP2A3 (ATPase sarcoplasmic/endoplasmic reticulum Ca2+ transporting 3)
- BBS4 (Bardet-Biedl syndrome 4)
- BRAP (BRCA1 associated protein)
- BRD3OS (BRD3 opposite strand)
- C2orf68 (chromosome 2 open reading frame 68)
- CACNA1I (calcium voltage-gated channel subunit alpha1 I)
- CBLL1 (Cbl proto-oncogene like 1)
- CCKAR (cholecystokinin A receptor)
- CD81 (CD81 molecule)
- CDC20 (cell division cycle 20)
- CDK1 (cyclin dependent kinase 1)
- CDK2 (cyclin dependent kinase 2)
- CEP135 (centrosomal protein 135)
- CFH (complement factor H)
- CIZ1 (CDKN1A interacting zinc finger protein 1)
- CLN3 (CLN3 lysosomal/endosomal transmembrane protein, battenin)
- CLTA (clathrin light chain A)
- CRBN (cereblon)
- CRISP3 (cysteine rich secretory protein 3)
- CRK (CRK proto-oncogene, adaptor protein)
- DECR2 (2,4-dienoyl-CoA reductase 2)
- DPM2 (dolichyl-phosphate mannosyltransferase subunit 2, regulatory)
- EPHX2 (epoxide hydrolase 2)
- HLA-DRA (major histocompatibility complex, class II, DR alpha)
- IL6ST (interleukin 6 cytokine family signal transducer)
- IMPG1 (interphotoreceptor matrix proteoglycan 1)
- ITIH4 (inter-alpha-trypsin inhibitor heavy chain 4)
- L1CAM (L1 cell adhesion molecule)
- MSH6 (mutS homolog 6)
- NPM1 (nucleophosmin 1)
- PRDM2 (PR/SET domain 2)
- PTPRC (protein tyrosine phosphatase receptor type C)
- RPL39L (ribosomal protein L39 like)
- SMYD3 (SET and MYND domain containing 3)
- SNCA (synuclein alpha)
- SPP1 (secreted phosphoprotein 1)
- TMEM230 (transmembrane protein 230)
- WASHC3 (WASH complex subunit 3)
- WFDC8 (WAP four-disulfide core domain 8)

Down-regulated or lower (25):
ACTL8, ADCY2, ARHGAP25, BAHD1, BCLAF1, BSPRY, CAMK2A, CMPK1, COL11A2, CPNE3, EPS8, GFUS, GMIP, HNRNPH2, ITGB3, KHDC4, LINC00588, LSR, MTCL1, NR2F6, PMPCA, PNLIPRP2, PPBP, RRP12, ST3GAL6
